Gene list: drofenine-2714
Species: Homo sapiens
Database: Harmonizome dataset CMAP Signatures of Differentially Expressed Genes for Small Molecules
Set type: small molecule perturbation
Association: gene-small molecule associations by differential expression of gene following small molecule perturbation
Measurement: gene expression by microarray

Increased expression (99):
- SMURF1 (SMAD specific E3 ubiquitin protein ligase 1)
- SIGLEC8 (sialic acid binding Ig like lectin 8)
- SLC17A7 (solute carrier family 17 member 7)
- PCDHA6 (protocadherin alpha 6)
- TPH1 (tryptophan hydroxylase 1)
- PDE1C (phosphodiesterase 1C)
- PRUNE1 (prune exopolyphosphatase 1)
- BCL2L14 (BCL2 like 14)
- MFAP5 (microfibril associated protein 5)
- AIPL1 (AIP like 1 HSP90 co-chaperone)
- EML2 (EMAP like 2)
- FGF17 (fibroblast growth factor 17)
- LMNA (lamin A/C)
- PSEN2 (presenilin 2)
- GPR132 (G protein-coupled receptor 132)
- ACVR1B (activin A receptor type 1B)
- SOX13 (SRY-box transcription factor 13)
- ADRB3 (adrenoceptor beta 3)
- POFUT2 (protein O-fucosyltransferase 2)
- HSPA2 (heat shock protein family A (Hsp70) member 2)
- KIAA0513 (KIAA0513)
- CLTA (clathrin light chain A)
- NKX2-5 (NK2 homeobox 5)
- RUNDC3A (RUN domain containing 3A)
- CACFD1 (calcium channel flower domain containing 1)
- CIZ1 (CDKN1A interacting zinc finger protein 1)
- MYOM1 (myomesin 1)
- OTUB1 (OTU deubiquitinase, ubiquitin aldehyde binding 1)
- NRF1 (nuclear respiratory factor 1)
- NELL2 (neural EGFL like 2)
- AP1M2 (adaptor related protein complex 1 subunit mu 2)
- WWP2 (WW domain containing E3 ubiquitin protein ligase 2)
- IFI44 (interferon induced protein 44)
- AR (androgen receptor)
- BTRC (beta-transducin repeat containing E3 ubiquitin protein ligase)
- DOK5 (docking protein 5)
- LEFTY1 (left-right determination factor 1)
- TYMP (thymidine phosphorylase)
- SLC6A6 (solute carrier family 6 member 6)
- BEST1 (bestrophin 1)
- ITPR3 (inositol 1,4,5-trisphosphate receptor type 3)
- DRD5 (dopamine receptor D5)
- PTPRF (protein tyrosine phosphatase receptor type F)
- DNAJA4 (DnaJ heat shock protein family (Hsp40) member A4)
- DNAJC16 (DnaJ heat shock protein family (Hsp40) member C16)
- MGAT3 (beta-1,4-mannosyl-glycoprotein 4-beta-N-acetylglucosaminyltransferase)
- MPP3 (MAGUK p55 scaffold protein 3)
- CCDC82 (coiled-coil domain containing 82)
- RORA (RAR related orphan receptor A)
- XDH (xanthine dehydrogenase)
- PLA2G6 (phospholipase A2 group VI)
- ZNF185 (zinc finger protein 185 with LIM domain)
- DMTN (dematin actin binding protein)
- EFNA3 (ephrin A3)
- NCKAP1 (NCK associated protein 1)
- SIGLEC7 (sialic acid binding Ig like lectin 7)
- HLA-DPA1 (major histocompatibility complex, class II, DP alpha 1)
- FBXO21 (F-box protein 21)
- COPZ2 (coat protein complex I subunit zeta 2)
- SLC35D1 (solute carrier family 35 member D1)
- MYH14 (myosin heavy chain 14)
- EHMT1 (euchromatic histone lysine methyltransferase 1)
- FUT7 (fucosyltransferase 7)
- ARID4B (AT-rich interaction domain 4B)
- GPRASP1 (G protein-coupled receptor associated sorting protein 1)
- DCTN2 (dynactin subunit 2)
- BAIAP2 (BAR/IMD domain containing adaptor protein 2)
- OR6A2 (olfactory receptor family 6 subfamily A member 2)
- TRIM62 (tripartite motif containing 62)
- ZHX3 (zinc fingers and homeoboxes 3)
- RENBP (renin binding protein)
- MC5R (melanocortin 5 receptor)
- DAPK1 (death associated protein kinase 1)
- APOL2 (apolipoprotein L2)
- KPLCE (KPRP N-terminal and LCE C-terminal like protein)
- TNFAIP1 (TNF alpha induced protein 1)
- HIPK3 (homeodomain interacting protein kinase 3)
- STAC (SH3 and cysteine rich domain)
- CXCR1 (C-X-C motif chemokine receptor 1)
- CPSF1 (cleavage and polyadenylation specific factor 1)
- RASGRP2 (RAS guanyl releasing protein 2)
- PAPPA2 (pappalysin 2)
- SLC25A30 (solute carrier family 25 member 30)
- TMOD1 (tropomodulin 1)
- SLC5A3 (solute carrier family 5 member 3)
- GPRC5D (G protein-coupled receptor class C group 5 member D)
- RHOD (ras homolog family member D)
- NEDD4L (NEDD4 like E3 ubiquitin protein ligase)
- SCAMP5 (secretory carrier membrane protein 5)
- SYNM (synemin)
- HOXA11 (homeobox A11)
- SEC14L5 (SEC14 like lipid binding 5)
- CD27 (CD27 molecule)
- SRRM2 (serine/arginine repetitive matrix 2)
- SSX3 (SSX family member 3)
- SPOCK2 (SPARC (osteonectin), cwcv and kazal like domains proteoglycan 2)
- KLF6 (KLF transcription factor 6)
- ABCB8 (ATP binding cassette subfamily B member 8)
- RAMP1 (receptor activity modifying protein 1)

Decreased expression (96):
- ABCF3 (ATP binding cassette subfamily F member 3)
- ACP3 (acid phosphatase 3)
- ALG12 (ALG12 alpha-1,6-mannosyltransferase)
- AMDHD2 (amidohydrolase domain containing 2)
- ANKRD36 (ankyrin repeat domain 36)
- ANXA2P2 (annexin A2 pseudogene 2)
- APOBEC3B (apolipoprotein B mRNA editing enzyme catalytic subunit 3B)
- BANK1 (B cell scaffold protein with ankyrin repeats 1)
- BTF3P12 (basic transcription factor 3 pseudogene 12)
- CCDC85C (coiled-coil domain containing 85C)
- CDK3 (cyclin dependent kinase 3)
- CEP97 (centrosomal protein 97)
- CHST7 (carbohydrate sulfotransferase 7)
- CISH (cytokine inducible SH2 containing protein)
- CLEC2D (C-type lectin domain family 2 member D)
- CTSV (cathepsin V)
- DDN (dendrin)
- DENND5B (DENN domain containing 5B)
- DNAL4 (dynein axonemal light chain 4)
- DTX2 (deltex E3 ubiquitin ligase 2)
- DTX4 (deltex E3 ubiquitin ligase 4)
- DYNC2H1 (dynein cytoplasmic 2 heavy chain 1)
- EEF1A2 (eukaryotic translation elongation factor 1 alpha 2)
- EEIG1 (estrogen-induced osteoclastogenesis regulator 1)
- EMSY (EMSY transcriptional repressor, BRCA2 interacting)
- FER (FER tyrosine kinase)
- FOXD1 (forkhead box D1)
- FUT8 (fucosyltransferase 8)
- GALK1 (galactokinase 1)
- GCH1 (GTP cyclohydrolase 1)
- GNG11 (G protein subunit gamma 11)
- GNG4 (G protein subunit gamma 4)
- GNG7 (G protein subunit gamma 7)
- GPR75 (G protein-coupled receptor 75)
- GRIP2 (glutamate receptor interacting protein 2)
- GRPR (gastrin releasing peptide receptor)
- GSTZ1 (glutathione S-transferase zeta 1)
- H2AC17 (H2A clustered histone 17)
- H2BC10 (H2B clustered histone 10)
- HDAC7 (histone deacetylase 7)
- HNRNPA3P1 (heterogeneous nuclear ribonucleoprotein A3 pseudogene 1)
- IDI2-AS1 (IDI2 antisense RNA 1)
- IGSF6 (immunoglobulin superfamily member 6)
- IL4R (interleukin 4 receptor)
- INO80D (INO80 complex subunit D)
- KHDRBS3 (KH RNA binding domain containing, signal transduction associated 3)
- KIAA0319L (KIAA0319 like)
- KLHL36 (kelch like family member 36)
- LTBP3 (latent transforming growth factor beta binding protein 3)
- LYPLA2P1 (LYPLA2 pseudogene 1)
- MAP3K3 (mitogen-activated protein kinase kinase kinase 3)
- NAG18
- NBEA (neurobeachin)
- NCS1 (neuronal calcium sensor 1)
- NHEJ1 (non-homologous end joining factor 1)
- NME8 (NME/NM23 family member 8)
- NOL10 (nucleolar protein 10)
- NT5DC3 (5'-nucleotidase domain containing 3)
- NTSR1 (neurotensin receptor 1)
- OLAH (oleoyl-ACP hydrolase)
- OR2F1 (olfactory receptor family 2 subfamily F member 1)
- OXCT2 (3-oxoacid CoA-transferase 2)
- PARP12 (poly(ADP-ribose) polymerase family member 12)
- PDK4 (pyruvate dehydrogenase kinase 4)
- PKD2L2 (polycystin 2 like 2, transient receptor potential cation channel)
- PLA2G1B (phospholipase A2 group IB)
- PLPPR3 (phospholipid phosphatase related 3)
- PRSS12 (serine protease 12)
- RAB3A (RAB3A, member RAS oncogene family)
- RCAN3 (regulator of calcineurin 3)
- REC8 (REC8 meiotic cohesin complex component)
- RNASEL (ribonuclease L)
- S1PR4 (sphingosine-1-phosphate receptor 4)
- SGTA (small glutamine rich tetratricopeptide repeat co-chaperone alpha)
- SHARPIN (SHANK associated RH domain interactor)
- SPATA1 (spermatogenesis associated 1)
- SPOUT1 (SPOUT domain containing methyltransferase 1)
- SPTLC3 (serine palmitoyltransferase long chain base subunit 3)
- ST8SIA5 (ST8 alpha-N-acetyl-neuraminide alpha-2,8-sialyltransferase 5)
- SULT1B1 (sulfotransferase family 1B member 1)
- SUV39H2 (SUV39H2 histone lysine methyltransferase)
- TAB1 (TGF-beta activated kinase 1 (MAP3K7) binding protein 1)
- TAS2R10 (taste 2 receptor member 10)
- TBL1Y (transducin beta like 1 Y-linked)
- TICAM1 (TIR domain containing adaptor molecule 1)
- TMEM209 (transmembrane protein 209)
- TOR4A (torsin family 4 member A)
- TRAPPC14 (trafficking protein particle complex subunit 14)
- TRPC4AP (transient receptor potential cation channel subfamily C member 4 associated protein)
- TRPV1 (transient receptor potential cation channel subfamily V member 1)
- USP6NL (USP6 N-terminal like)
- VASH1 (vasohibin 1)
- ZBTB25 (zinc finger and BTB domain containing 25)
- ZCWPW1 (zinc finger CW-type and PWWP domain containing 1)
- ZNF250 (zinc finger protein 250)
- ZNF747 (zinc finger protein 747)
